Organism: Homo sapiens
Source: Enrichr library LINCS L1000 Chem Pert Consensus Sigs
Set type: genes differentially expressed after treatment with a drug or compound
Resource: https://maayanlab.cloud/sigcom-lincs/#/Download

Up-regulated or higher (249):
TALDO1, RECK, SLC16A5, MAPK1, TAL1, OAZ1, CIAO3, SLC5A6, PAPSS1, RFX5, CKS2, NPM1, U2AF1, TMPRSS2, ALDH3A2, KPNA2, RSRP1, GSTP1, SCP2, PID1, DPYD, TGFBR2, PPP2R5E, WSB1, CSRP1,
CNN3, PCDH9, SERPINB3, NFATC3, VCL, LBP, HMOX2, SCN3A, NINJ2, EPN2, GATA3, SPRR3, EEF1D, KLK11, VPS28, CDSN, PDGFRA, BACH2, RPL26, CCNF, ZNF586, NAV3, CCL2, ASCL1, RFC2,
ALOX15B, GNAI1, DYNLL1, VTCN1, TM4SF1, RPS5, CES1, LTBP1, PPIF, CCP110, SCGB2A2, UBE2S, ERLIN1, ACSL1, LGR4, S100A6, GALNT11, CALD1, RPIA, ALCAM, EFHD1, WLS, CLDND1, AP1S1, ACYP1,
ELK3, S100A12, TSPYL5, NPR3, TFDP1, NR1H2, PUM2, ZNF589, ANXA6, NUP88, AHNAK, UFC1, IVNS1ABP, BAZ1A, PLCXD1, IKZF1, ATP11B, BID, SFRP1, SFRP4, SERPINB4, SERPINB2, CD59, SPINK1, SRSF1,
PNN, XRCC5, NPY, COLEC12, VIM, KLK13, PELI1, FLRT3, ST6GAL1, RPS4Y1, HPGD, SMAGP, REEP5, KDM5D, KIAA0753, TYMS, CAV2, ADAM10, GMPS, NUP85, MFHAS1, IPO13, KLK10, GPR37, ARG1,
AEBP1, AZGP1, PDIA3, TACSTD2, CCNA2, RPL10, STEAP1B, TSPAN5, ARHGEF6, FAM111A, FGB, GNG11, PENK, ADAP1, CREB3L2, RIOX2, PLSCR3, MZB1, CRHBP, SWAP70, ALB, BPGM, ANGPT1, KLK6, CIAPIN1,
ANXA1, FAM3C, SPIN1, LMO4, UTRN, HGD, BAALC, ALDH1A2, CDK5RAP2, DDX3Y, IL13RA2, CBX1, USP25, LMNB1, FXYD1, EIF4A1, HNRNPF, EFEMP1, GLIPR1, PLPP3, CWH43, EMP2, HSPA8, CSGALNACT1, HLA-DQA1,
NCOR1, USP7, RBMX, KLK12, S100A7, DLST, S100A9, SRSF7, DDX39A, ZNF22, SRSF10, PRRX2, MPRIP, DEFB1, SRSF5, EIF1AY, RGS4, SSBP1, HMGCS2, HSP90AA1, ESM1, HAL, AKR1C3, RPL36AL, HMGB1,
CEACAM1, ATP10B, EIF3F, ENO1, PKIA, ACTR2, HMGB2, TMC5, MAP3K5, MYH10, RBMS1, MAP7, ADGRL2, RAPGEF2, PIN1, PDE4B, EPHX3, HNMT, LDHB, PPP4R3A, FGA, SDC2, TLE4, ENC1, AKR1B10,
CRIP1, CAPRIN1, SRC, APOA2, AKT3, ARL4A, STEAP1, MGST3, HOXB2, RNF141, EIF5, DPYSL3, VNN1, ADI1, NBPF10, MYCN, HPX, CASD1, ZFP36L2, TAGLN2, ELOVL1, GABRP, TCF4, TOR1A

Down-regulated or lower (245):
ABHD4, TFRC, DLK1, TFAP2A, HCK, SEZ6L2, GBE1, FGFR1, RAC2, MUC5B, MYOT, MS4A6A, MTCL1, RUNX3, TGFBI, SLC39A8, JUND, PLCB1, CCN3, AGR2, GDF15, SLC7A1, ABCC3, EPS8, KIF14,
MAGEF1, C3, SERPING1, EPCAM, CRTAM, L1CAM, SYBU, SPOCK2, EPYC, MTHFD2, OTULINL, STAB1, ZFP36, RGS1, MAOA, GSDMB, CA2, F3, ROBO1, PCP4, PIR, LYPD1, SMPX, TNNC2, CLIC5,
DHCR24, IFRD2, TSC22D1, TBC1D8, GOLGA8H, CLDN5, GFRA1, MXRA5, CLGN, CLTC, WIPI1, NAP1L2, ITGA3, RGS13, DENND1B, TNNT1, KRT18, GPNMB, TCTA, CFB, DNAJC12, ARID1A, SPARCL1, TNFSF10, TIMP3,
HAMP, PIM1, ME1, TM7SF2, IL2RG, FCER1G, DSP, TGFB1, ARID4B, EGR2, TWIST1, SUB1, P4HTM, COL15A1, WT1, GPX3, AVIL, NELL2, TRIM36, MMP9, FOSB, CST3, FOXO4, SOX9, RAB38,
DDIT4, DES, ACKR1, NLGN4X, SLC16A6, GOLGA8A, COPG1, GMDS, SPINT2, LIMA1, CYBB, COX17, ADAMDEC1, MB, OSBPL10, SEMA3C, ITGB4, HACD1, PLEKHA5, CDK4, PCK2, MLF1, SLC7A5, PLXNC1, SCG2,
NEU1, CDKN1A, BCAT1, ADGRG2, NUPR1, KCTD14, C1QA, IDO1, ITPRID2, CTSC, CLU, CPB1, SNAI2, MFAP5, HERPUD1, PEG10, CHPF, VSIG4, CTSH, AIM2, FCGR2A, TRPS1, UCP2, ATP6V0E2, ARHGEF3,
C1QB, ANOS1, MS4A4A, TWF2, ENPP1, DDIT3, SLC7A11, MATN2, FBN2, FABP4, RAMP1, ASNS, PLA2G2A, STXBP1, TNNI2, IFITM1, CD7, ASPN, SDC3, OBSL1, GPATCH8, HCFC1R1, RAP1GAP2, FADS2, RNF43,
FCGBP, SEMA3B, F13A1, JARID2, PODXL, CACNA2D2, PRKACB, TESK1, CDH6, JAG1, SORBS1, CXCL11, DST, HBB, KRT8, IL6, TNNC1, CCN1, PCSK1N, GRIA2, IFIT1, HDAC9, ADRB2, CXCL9, MYBPC2,
TUBB6, MT1X, SCML1, C2CD5, SEMA3F, TAP1, PLAT, TES, SLC19A2, CD163, TSPYL2, FGF9, APOLD1, RTN1, LMO2, A2M, PTGS2, TPBG, TSPAN13, DEPTOR, CXCL13, VCAM1, CCL5, MYH2, TLN1,
SCG5, MCOLN3, TMT1A, AHR, MT2A, TAPBP, LAMA5, CCL19, CXCL10, BHLHE41, ATF3, TNFRSF25, S100P, PLEKHB1, HMGCS1, ICAM1, CHGB, LYZ, RET, AVL9

Set: Ro-19-4605
